Organism: Homo sapiens
Source: Harmonizome dataset LINCS L1000 CMAP CRISPR Knockout Consensus Signatures
Set type: gene perturbation
Association: gene-gene associations by differential expression of gene A following perturbation of gene B
Measurement: gene expression by L1000 assay

Increased expression (250):
HS2ST1, IFI27, IFITM1, NEBL, DLK1, COG7, IFI6, IFI44L, MX1, AQP3, HOPX, LPCAT1, ANOS1, ECM1, PTGS2, FN1, GNAS, AQP1, NPIPB3, KRT18, IFIT1, ISG15, NDNF, ZNF160, CXCL14,
SERPINA1, IFI44, NDRG1, STXBP2, MGP, CDCA4, CPE, AKR1C2, RGCC, RNF167, CXADR, PLLP, WFDC1, SFTPC, PEG3, CARHSP1, ATP8B1, LGALS3BP, EGR2, ZNF721, ZNF185, TCTA, BGN, FHL1, SIRT3,
ID1, PROM1, MYH11, SFTPD, LIMCH1, PDE4D, ADGRF5, ZNF83, CACNA2D2, ADO, TNNC1, IRF7, SULT1A1, FRZB, HERC6, CFD, TAX1BP3, GOLGA8H, MAF, SLPI, EFNA1, NELL2, SFTPA2, GSTT1, TACSTD2,
SCNN1A, EDNRA, S100A11, S100P, FOSB, HAUS2, CADM1, MNT, CEACAM6, TSPAN13, ARG2, CCNA2, AKR1C1, VEGFA, PCP4, PRDX2, CH25H, CEACAM5, PTPRN2, OAS2, FBXW12, FCGBP, TCIM, CX3CR1, PRR11,
SFTPB, CLEC2B, VWF, PCSK1N, LYZ, PGD, ID3, FCN3, PAPSS2, RBM34, MVP, TFPI2, DMBT1, A2M, TMSB15A, HIC2, GSTM3, LMO3, MCL1, HYOU1, RRBP1, DNAJC12, ZNF611, SULT1A2, TACC2,
TYROBP, GRK5, OASL, LSM5, BCAS1, XPO7, CCN2, CSAD, C5AR1, NR2F1, P3H4, TCF7, ASS1, AKAP8, PHF10, INAVA, CLEC7A, TPBG, NFATC3, WIPI1, KRT19, SYT17, SLC2A3, MAGEA3, GOLGA8A,
PAN2, ABHD2, UBE2L6, MSX1, SERPINB6, SOBP, ATP9A, G6PD, PKD1P1, LAMA5, FBP1, NRN1, METTL9, OAS1, MAP7, TAP1, MKNK2, TMEM41B, FERMT1, CD93, RNASET2, DYSF, KLF4, TXNIP, TIMM17B,
ACTA2, IL13RA2, TAOK1, IFI35, TM4SF1, CX3CL1, HBEGF, EPS8L2, ABCA3, HSPB8, CHGB, IL32, LIPG, NPTX1, MIR22HG, ZMIZ1, FABP4, CCL2, IFITM3, GTF2H3, NDRG3, CYP4B1, TNFRSF10B, AGR2, GJA1,
LYPD3, RALB, IFITM2, DIP2A, NCALD, COLEC12, SCGB1A1, MARCKSL1, RABEP2, DOCK4, PGF, AHNAK2, CDK2AP2, MYH10, PLA2G2A, RIGI, PTPRE, GNLY, MAGED2, ALDH3A2, NR4A2, ACTMAP, ATP2A2, DKFZP586I1420, MLPH,
SKAP2, CDIPT, MAZ, VIPR1, LCAT, KYNU, LPP, SELE, CDKN1A, ANXA6, USP18, SFXN3, GIMAP4, IGLL1, CACNA1D, SPARC, PKP1, RAP1GAP2, FUT1, HK2, DDX60, MYL1, PPL, DES, DHRS2

Decreased expression (250):
FIS1 GATM WASHC4 CNN3 SRC CYP1B1 DEPTOR EREG RRS1 LYN GBA1LP TRIB2 ZBTB18 TNFAIP8 SCGB1D2 CARMIL1 SLC16A1 APOBEC3B DEPP1 MDFIC TMEM158 HSPB1 TMEM38B KLK5 FAM3C
ENPP2 PLEKHF2 PRKAR2B TCEAL9 CYB5A TNC PBK BIRC3 MAD2L1 ABCC4 CDK2AP1 CHI3L1 PLK2 SLC1A3 ELOVL5 KLK6 NOC3L KLK7 IL7 MS4A3 ARG1 SPRED2 UBL3 FZD6 REG3A
PLA1A SHOX2 FABP6 CPM NTS SERPINE2 TBC1D9 GPR88 UBR7 HLA-DOB MYB ADAMDEC1 RSL24D1 NR5A2 TM4SF4 MBL2 THAP12 DPY19L4 TEX30 CDK14 SERPINA3 RAB38 EMX2 SQLE ADD3
C1S MELK ADH1B CALML5 VTCN1 CEMIP CEP55 MIA MS4A1 MRPS12 PDSS1 AP5M1 NAT1 UGCG QDPR BCL2A1 JCHAIN CA2 PDP1 RPS6KA5 DNAJA3 LGR5 GGH PEA15 HSPA14
AADAC DDX21 CSF2RB PPP1R3C MNS1 CAPZA2 FAM171A1 ALDOB CR2 TTK AKT3 CD48 TMT1A FGFR1 KANK1 TSPYL5 BEX3 CCR7 GALNT3 AK4 GALNT1 ACSL4 ECHDC3 GRAMD2B TSC22D1
SFRP4 ROPN1B SFRP1 PCLAF KCNN4 SYNGR2 NEO1 PUM3 CEP83 PTGES POLE2 UAP1 SPRY2 DOK5 FMO3 PRG2 KIF20A SOCS5 PDLIM4 SMAD2 CFHR2 KRAS SOD2 DLGAP5 DCT
FAM50B ST3GAL6 RFC3 OGFRL1 TNFRSF17 COPS2 LSM1 EYA2 DUSP2 CXCL12 YTHDF3 MINPP1 CKS2 ORC5 PUS7 TOGARAM1 PSMD3 ATP2C1 GCNT1 IRS2 TMEM14B CLNS1A LITAF SNAI2 KLK8
TIMM9 CYP2E1 CTSZ NIBAN1 RPAP3 MMP9 KLK10 COPS5 CENPU NPM3 IPO5 RUNX3 PDZK1IP1 AZGP1 IKZF1 TCN1 SLC26A2 KRCC1 DEFB1 EHHADH DBF4 TRMT13 F13B TPM2 APOBEC3G
NEK2 TLK2 DNAAF2 RNASE1 KCNJ2 GBE1 CDC6 GPRC5B ALDH2 PDCD10 EXTL2 C1R CCL20 NAA15 CEL FCER1A LYPLA1 SLC27A6 TRMT11 PIR ALG8 MREG ELOVL2 ADIPOQ P2RX5
TMEM70 CD1E ITGA7 CDKN3 SERPINF1 BIK PRC1 LRRC15 F12 PHACTR1 ECT2 CCNG1 PITX3 HAND1 CD82 HMGCS2 IL7R ATP5MF NDC1 FOXD1 LAPTM4B DRC9 IDE FHIT FZD7

Set: PRKDC
protein kinase, DNA-activated, catalytic polypeptide. This gene encodes the catalytic subunit of the DNA-dependent protein kinase (DNA-PK). It functions with the Ku70/Ku80 heterodimer protein in DNA double strand break repair and recombination. The protein encoded is a member of the PI3/PI4-kinase family.[provided by RefSeq, Jul 2010] (NCBI Entrez Gene Database, 5591)
Link: https://ncbi.nlm.nih.gov/gene/5591
